Organism: Homo sapiens
Source: CM4AI KOLF21J CRISPRi Gene Perturbation Atlas, Harmonizome

Up-regulated genes (263):
INSL6 JSRP1 ZNF222 NBPF8 SPAM1 PRSS50 GOLGA6A C2orf72 ADRA2B NPC1L1 BIN2 STK17A ACKR3 GOLGA6L7 C7orf57 PSMA2 MAB21L2 UBQLNL SIDT1 ADRA1B VSTM2A LOXL4 HES2 HAMP RAMP3
GIPC1 OR1F1 KCTD4 GNGT2 MBOAT4 MOS EZHIP CRACR2A CIMAP2 SCN2B ENPP6 VSIG10L2 TNFAIP6 C1QL2 TRAPPC8 ATP2B3 LRRD1 RGS8 SEC14L3 GALR3 GYPB MGAT4D TGS1 DIP2B POLR2D
CRYGB S100A5 LRRC70 C11orf16 PDZRN4 EPOP SIRPG TIGIT MMRN1 ALKAL2 GMFG TEX19 ZNF835 WFDC13 SLC6A3 GATA3 RASL10A GATA4 MB AHSG FXYD4 MSX2 SPDYE16 ZNF746 ARSF
RTP3 ZNF487 ANGPTL3 GOLGA8N SCGN RAD21L1 GDPGP1 PYY PRR19 AGBL4 KLK7 SERPINA10 TEX55 SIX6 NPAS4 AKR1C1 SELPLG OSBPL5 ALOX15B HCRTR2 M6PR IP6K3 ARHGDIA RTP1 SMIM36
RFPL3 FXYD2 ABCC11 KAZALD1 RNF5 TDRD10 HYPK SGCG UCP1 PBLD GOLGA6B GPX8 HAVCR1 CEP192 IRAG2 TGM6 HBZ INO80 SLC5A1 PPEF2 SLC22A3 MEIS1 NSRP1 KLF2 MAPK8IP2
NUTM2D CHRNA10 TNNI1 JPH2 PDHB TMED1 GH2 CEP295 C2orf66 BTBD19 SHOX2 ZNF626 KNG1 DDX43 FAM178B GRM6 CIST1 KRTAP13-4 ADAM29 TBC1D28 CLDN22 TNFRSF6B MYZAP PLCZ1 CCN1
CATIP GOLGA8O PEA15 NFAM1 PPP1CA THRA COX4I2 MTX1 LGI1 SLC9A2 EIF5B C2CD4B BMERB1 ANKRD62 CPHXL2 LY6G6D XCR1 OR52P1 GSC SOWAHA PNLIPRP1 INHBC C1orf105 SLC66A2 SAMD15
ZNF804B PRB4 TMEM72 SERPINB3 BBLN RHCG LDLRAD2 ACTL8 PCDHGA7 SLC26A4 KLK4 DPPA3 CLIP4 CREB3L2 NAPRT STXBP3 DNAJC5 SPMIP11 TUBB8 PCDHB4 SNX25 METTL21A CRISPLD1 CA5A ACER1
CFAP57 MPP4 IL1A RFX1 FAM240C GPR149 DAO GFOD2 CRYBA1 SMIM47 DUOXA1 PLGLB1 GOLGA8M EFCC1 ZCCHC10 OR2A7 NDUFS4 TACR2 RPL7 HHEX SCRT1 ZNF77 CALY CHRM4 JDP2
NCR3LG1 VDAC2 PTGER2 CD160 SCIN SOX1 JUN PTPN14 CDS1 ADAMTS17 KRT17 TMEM132D NRROS EPX HTR3E ZNF726 FMR1NB PCK1 SOX18 CLEC4C CDH2 ANKRD34A CLK1 KLHL41 TENT5C
SPNS3 DUSP15 WFDC9 SFXN3 IDO2 H4C15 BCL2L15 COL12A1 CTRL PRELP GALP TNFAIP8L2-SCNM1 MMP11

Silenced gene: NXF1
